Organism: Homo sapiens
Source: Harmonizome dataset NIBR DRUG-seq U2OS MoA Box Gene Expression Profiles
Set type: drug perturbation
Association: gene-drug perturbation associations by differential expression of gene following drug perturbation
Measurement: gene expression by RNA-seq

Increased expression (14):
APRT, TUBG1, C19orf33, RPS27A, FAU, RPS12, YBX1, LPA, UQCR11, CRYAB, MYL6, UQCRQ, RPS23, RPLP2

Decreased expression (22):
USP25, ZNF358, NUTF2, ACTN4, PPM1G, CLU, EPHB3, TK1, CD70, ZNHIT2, CBX4, ARF6, NRBP1, NCAM1, VPS72, KPNB1, NOTCH2NLC, TLN1, TAF4, ARF1, DHRS2, ZFP64

Gene list: BA-97-CI76_0.1uM
Dose=0.1uM, [(3R)-1-[2-(1,2-oxazol-3-ylamino)-2-oxoethyl]-1-azoniabicyclo[2.2.2]octan-3-yl] (2R)-2-cyclohexyl-2-hydroxy-2-phenylacetate (Novartis, 42601836)
Link: https://pubchem.ncbi.nlm.nih.gov/compound/42601836
